CPC014 SKB 24H-hy-10456-10.0
Homo sapiens, Enrichr library LINCS L1000 Chem Pert

Set type: genes differentially expressed after treatment with a drug or compound
Resource: https://clue.io/

Up-regulated or higher (17):
CALD1, DDB2, APMAP, GOLPH3, AURKA, GAPDH, KRT31, FXYD7, H3C8, BOP1, FAM53B, TAF1D, ATF4, PLEKHH3, ADRB2, CDC14B, DDX3X

Down-regulated or lower (28):
ENOPH1 NR3C1 APOE C5 SCCPDH DDX31 SLC27A3 CDKN2D ABCF2 AKT1 IGFBP1 ADH5 SMYD3 COL11A1 CRYGC ABHD2 NFE2L2 PRY PTK2B KYAT3 NPHS2 GYS1 AP3D1 DHRS12 CACYBP
ADM CRYGB IDUA
